Silenced gene: YBX2
Species: Homo sapiens
Database: CM4AI KOLF21J CRISPRi Gene Perturbation Atlas, Harmonizome

Up-regulated genes (217):
VTCN1, GMCL2, PKLR, NKX6-1, PI4K2B, PTPN13, PRELP, HUS1B, SIX3, KCNJ13, UTS2B, PGPEP1L, DMRTA2, SGMS2, OR13A1, ITGB7, SRGN, PRAP1, C20orf144, PHF8, ATF7, ENTPD8, TMEM45B, PDE1B, RHAG,
MESP1, RGSL1, PLEK2, NXPE2, UGT1A8, DOK2, MYOT, CWC25, SMCP, CPSF1, TMEM191B, NPY5R, RORA, CEACAM19, LGI1, TMPRSS12, EPN3, GML, QRFP, MAGEA2, SLC39A5, AQP8, UNCX, AOC1, ABCA4,
PRR11, CD160, KCNK7, GSTT4, KIF19, C8orf48, DRC5, MYH13, HYAL2, ROS1, XKR7, PI15, NRF1, MROH9, LGALS9, HMX3, DDX43, MROH6, LHFPL5, SOST, ADCY4, ZACN, MYH15, AGAP2, FAM186A,
CCDC6, DST, PTGFR, FGG, DNAJC24, SFXN3, C4BPA, CHADL, CYP4F12, PRMT3, SPDYE11, LY96, ATMIN, SLC25A34, MIB1, PPEF2, RTL9, NCF4, CMTM2, TNFRSF6B, MASP2, RNF112, SH3TC2, TUBB8, BDKRB1,
PSORS1C1, LOC124906892, FRS2, SERPINA6, PPM1M, C10orf53, OR52A5, MKX, ZNF384, ZNF91, BMP8B, RETNLB, PTCRA, CPA4, PCDH9, KLKB1, SMURF2, TMC2, SRD5A2, IRX1, CBLN3, ABTB3, TCF21, LAMP5, BMP2,
FUT3, PHOX2A, C10orf120, WDR89, ALG10B, PSMA8, ZNF460, TNFAIP2, MSANTD1, IL9R, PTPRH, NMBR, TSHZ1, SMIM35, RBBP5, CCNH, CIMIP6, NRIP2, PRODH, OR8D4, CHUK, TRAF3IP3, C1orf105, IL4, PDC,
CCDC121, METTL23, ZNF593OS, MPL, LRFN2, LRRC3, ZNF573, PGA5, EBLN1, TIGIT, MATCAP2, IK, MS4A13, CACNG3, SLFN12L, VWC2L, GNGT2, ANXA10, ANGPTL8, ITIH6, RASL10A, PPP2R5E, ADH4, RGCC, HBA2,
AQP7, AR, WDR97, TBC1D21, IGSF23, SMIM47, MMP10, TSPO2, CHRM4, HLA-DQA2, THSD1, GJB6, OLFML1, ATP6V0D2, TEX52, DENND2C, EBF4, FOXD1, LOC107986837, EIF4E1B, ERLIN1, ASGR2, WNT8B, RTBDN, EVI2A,
TBX10, WNT3A, GRAPL, MUC1, TOPAZ1, PXT1, FHL5, CEMIP2, ZAR1L, C8orf74, KLHL6, DLL4, C1QTNF1, NLGN3, TEKT5, CNN2, AVPR1B
